CRCGN014_HEPG2_3H:B11
Homo sapiens, Harmonizome dataset Carcinogenome Chemical Perturbation Carcinogenicity Signatures

4'-(chloroacetyl)acetanilide 40.2 um perturbation at 3 h in HEPG2 (Carcinogenome)

Set type: small molecule perturbation
Association: gene-small molecule perturbation associations by differential expression of gene following small molecule perturbation
Measurement: gene expression by L1000 assay

Increased expression (24):
- TXNRD1 (thioredoxin reductase 1)
- MAP7 (microtubule associated protein 7)
- KEAP1 (kelch like ECH associated protein 1)
- SFTPB (surfactant protein B)
- UBQLN2 (ubiquilin 2)
- GPER1 (G protein-coupled estrogen receptor 1)
- ABHD4 (abhydrolase domain containing 4, N-acyl phospholipase B)
- TIMM22 (translocase of inner mitochondrial membrane 22)
- SLC35A1 (solute carrier family 35 member A1)
- CXCL2 (C-X-C motif chemokine ligand 2)
- MINDY1 (MINDY lysine 48 deubiquitinase 1)
- STIMATE (STIM activating enhancer)
- STK10 (serine/threonine kinase 10)
- LPAR2 (lysophosphatidic acid receptor 2)
- UGDH (UDP-glucose 6-dehydrogenase)
- NR3C1 (nuclear receptor subfamily 3 group C member 1)
- PPARG (peroxisome proliferator activated receptor gamma)
- KLHL9 (kelch like family member 9)
- ABCB6 (ATP binding cassette subfamily B member 6 (LAN blood group))
- RFNG (RFNG O-fucosylpeptide 3-beta-N-acetylglucosaminyltransferase)
- NOSIP (nitric oxide synthase interacting protein)
- COPS7A (COP9 signalosome subunit 7A)
- BMPR1A (bone morphogenetic protein receptor type 1A)
- TLK2 (tousled like kinase 2)

Decreased expression (22):
LDHD, OXA1L, PCNA, CDKN1B, ST6GALNAC2, IARS2, PLD2, TXNDC9, LYPLA1, MRPS2, RNF167, MAP4K4, WASHC4, CSK, KANK3, ARHGDIB, VPS35, MRPL16, CCNB2, MAPK13, COX6B1, NFKBIA
